TCF7L2
Homo sapiens, Harmonizome dataset LINCS L1000 CMAP CRISPR Knockout Consensus Signatures

transcription factor 7-like 2 (T-cell specific, HMG-box). This gene encodes a high mobility group (HMG) box-containing transcription factor that plays a key role in the Wnt signaling pathway. The protein has been implicated in blood glucose homeostasis. Genetic variants of this gene are associated with increased risk of type 2 diabetes. Several transcript variants encoding multiple different isoforms have been found for this gene.[provided by RefSeq, Oct 2010] (NCBI Entrez Gene Database, 6934)

Link: https://ncbi.nlm.nih.gov/gene/6934
Set type: gene perturbation
Association: gene-gene associations by differential expression of gene A following perturbation of gene B
Measurement: gene expression by L1000 assay

Increased expression (250):
PUF60, IGFBP2, GNAS, WT1, PMP22, LGALS3BP, MARCKSL1, GMPR, PLAT, KRT7, PLAAT3, MAN1C1, CENPU, BASP1, GOLGA8A, LCN2, CHI3L1, LAPTM4B, CDC45, IRS2, PLTP, RNASE1, PLAAT4, LUM, UCP2,
RHOBTB3, PIP4K2A, MXRA7, IKBKE, CD320, NTRK2, DHCR24, PRAME, SLC5A6, CEP15, TRIB2, IGLL1, MLPH, FASN, CCP110, H2AX, SRGN, APOD, PIN1, TBC1D4, KAT2B, POLG2, SEMA3C, CLGN, CDC20,
NNMT, KAZN, ITK, GOLM1, HOXB2, TES, OLFM4, MEIS2, CD40, CD38, TLE4, NID2, INPP4B, LRIG1, CD81, PRKCA, C1QB, TRAF5, RPIA, ACP5, PDGFRA, SLC25A13, SPON1, IL13RA2, TPBG,
TCN1, GALNT7, RRAGD, MUC16, CD44, YARS1, GPX2, ZFPM2, HYOU1, IGFBP4, LXN, NTS, SNX11, GREM1, TGM2, ABCC4, HPGD, LPAR1, SLC7A1, ACAT2, RERE, SCD, AKR1B1, GPNMB, ELP1,
TWIST1, DNM1, TBC1D31, BAMBI, GRIA2, NRIP1, TAX1BP3, JMJD6, LEF1, PLXNC1, GNG12, CEACAM5, C1QA, CSK, CSGALNACT1, PPARG, ASPH, SPCS3, TOP2A, RSAD1, PRPF4, ADAMTS3, SCRIB, MDK, MT1X,
PRIM1, GBP1, S100B, C3, TNC, TIMELESS, TIMP1, AKT3, TMEM165, PSMC5, HLA-DQA1, PTDSS1, TK1, CDC42EP4, MICU2, ELAPOR1, SLCO1B3, GALC, BGN, ACSL5, B4GALT3, CEACAM7, MOK, ELOVL5, COL1A1,
PLXND1, EPHX1, TNFSF10, SUCLG2, ECPAS, CHN1, HSDL2, SLC46A3, CNP, PLP1, TTC39A, CFB, ESPL1, FAM30A, LIMA1, ZIC1, IL2RB, AGTR1, TDO2, FXYD5, CCL8, DLK1, MELK, MED22, MMP1,
DNAAF11, GGCT, BHLHE41, CD209, CEP170, TRPA1, SLAMF1, DUOX2, DPAGT1, GRAMD2B, GOLGA8H, CRIP2, CCL19, PASK, GUSB, CFH, SMC1A, SERPINE2, G3BP1, GPD1L, ADRM1, QPRT, TPD52, AURKB, CXCL6,
DEPTOR, APOL1, WBP2, PTGIS, LRRN3, RNF144A, CHD7, PRKAR2B, MLEC, MAGED1, TMOD1, HMGA1, PRKDC, ALDH3A1, TNIK, ABLIM1, CDKN1C, COL3A1, RSAD2, VTCN1, GALNT12, C2, WASF1, MCCC2, IARS1,
SNCAIP, ARID4A, SPART, AKT1, LGALS13, CXCL9, CYRIB, PTCH1, GPR137B, CTSB, KLHL21, DEFA5, TMC6, TSNAX, EML3, RGS1, CHST11, DGKZ, PTGDS, SLC2A1, FOXM1, SLC44A4, CDK17, MT1F, LGR5

Decreased expression (250):
GAPDH SERPINB2 TNNT1 CLEC2B BMP2 IMPA2 PEG10 NCF2 CDH1 FHL1 SLC1A1 RBM47 CXCR4 SLC38A1 ID3 EFNA1 NDRG1 RGCC CADM1 SELENOW F2RL1 FLNA DEFB1 TNNC1 DMD
MAFB ID1 TXNIP APOA2 ACOT9 STC2 COBL SGPP1 TFPI PMAIP1 S100A14 RCBTB2 CCN2 DKK1 TIMP3 CRELD2 PRNP EXOC5 PAK1 SLPI CAV1 SERF2 KCTD12 NRN1 RPS5
CD1B ME2 CD1E ACTA1 ADGRG6 CRYBG1 PPBP KHDRBS3 CX3CR1 AKR1C3 SLC3A1 RPL29 SSR4 POLR2D SALL1 VNN1 ACP1 DES AP1S1 EXOSC4 CAPRIN1 CDK14 TGFBR2 PLEKHA1 CNPY3
CARD10 ACKR3 INHBE KLF6 DDIT4 TTN RPL35A DPYSL2 HSPA1A STC1 CDC123 SYNGR3 AHSG FXYD2 H2AC6 TENT5A PAH CD9 MYL12B PERP LTBP1 ABCG1 THEMIS2 MYL6 ADIRF
LILRA2 MEF2C FLRT3 ALDH8A1 CCL20 ARG2 EIF1AY HTRA1 ORM1 WIF1 IARS2 HSD11B2 CXADR RBX1 CDC42 HACD3 IL17RB ELOB FGR ARHGEF10 EIF4A2 LGALS3 BTG2 FABP7 MGP
BTF3P11 TANK NDUFA6 SERPINA5 CCNG2 BAX KLF10 LPP BEX1 CLEC5A GLIPR1 KCNJ15 MCTP1 PFKL CGA PECR TMEM100 AGPS CPE PITX1 MPZL2 PTER CSTA SDC4 SLC2A3
GDI2 GSTM3 YIPF5 SLC6A14 KLHL9 RPS26 RAB4A EMP1 PID1 CDH13 OLFM1 SH3TC1 OAZ1 LEPROT SNRPD2 SLC26A2 FERMT1 ISG15 LGALS2 DYNLT3 GPC3 PDGFC CD93 RPL14 APOC3
PTTG1IP MARCHF7 SLIT1 MNAT1 NLGN4X DLST ACAT1 EDN1 VAMP8 SLC25A46 ADAM10 ZNF207 RAB1A TSC22D1 SEMA3A GALNT14 RAB21 SULT1C2 SLC25A6 FOXD1 ASCL1 ANXA2 NUMB FASTKD1 RPL15
ARMCX2 SNHG32 UGT2A3 FCGRT SORBS1 IL1RAP ECHDC3 RSL1D1 MYL1 OPHN1 PLCG2 GRAMD1C MEX3C BTG1 TNNC2 BPHL BACH1 SLC38A2 MED6 NOP53 IFI27 SF3B5 LAMTOR5 SERPINA1 CST3
ETS2 PHLDA1 ERH EEF1A2 IL1B PLIN3 PJA2 CSTB LIG4 HCK PHB1 ANGPT1 ENTPD1 PTPRK BHMT GABPA OPN3 PCSK2 DERA NPM1 CALCRL EPCAM HSPD1 RPS14P3 CLIC1
